Organism: Homo sapiens
Source: Harmonizome dataset Tahoe Therapeutics Tahoe 100M Perturbation Atlas
Set type: drug perturbation
Association: gene-drug perturbation associations by differential expression of gene following drug perturbation
Measurement: gene expression by RNA-seq

Increased expression (100):
- NKD1 (NKD inhibitor of Wnt signaling pathway 1)
- ROBO2 (roundabout guidance receptor 2)
- SDK1 (sidekick cell adhesion molecule 1)
- CDH13 (cadherin 13)
- HSP90AA1 (heat shock protein 90 alpha family class A member 1)
- PTMA (prothymosin alpha)
- HNRNPA2B1 (heterogeneous nuclear ribonucleoprotein A2/B1)
- NAV2 (neuron navigator 2)
- VCL (vinculin)
- SLC5A3 (solute carrier family 5 member 3)
- CDK6 (cyclin dependent kinase 6)
- RAD51B (RAD51 paralog B)
- CCND1 (cyclin D1)
- GMDS (GDP-mannose 4,6-dehydratase)
- WWOX (WW domain containing oxidoreductase)
- SPATA13 (spermatogenesis associated 13)
- ASPH (aspartate beta-hydroxylase)
- CANX (calnexin)
- IMMP2L (inner mitochondrial membrane peptidase subunit 2)
- HNRNPU (heterogeneous nuclear ribonucleoprotein U)
- BACE2 (beta-secretase 2)
- ADGRL2 (adhesion G protein-coupled receptor L2)
- TAS2R14 (taste 2 receptor member 14)
- INTS6 (integrator complex subunit 6)
- EXOC4 (exocyst complex component 4)
- HUWE1 (HECT, UBA and WWE domain containing E3 ubiquitin protein ligase 1)
- MRPS6 (mitochondrial ribosomal protein S6)
- PRKDC (protein kinase, DNA-activated, catalytic subunit)
- KRT18 (keratin 18)
- TBL1XR1 (TBL1X/Y related 1)
- DNAJC5 (DnaJ heat shock protein family (Hsp40) member C5)
- GLI3 (GLI family zinc finger 3)
- ACTN1 (actinin alpha 1)
- FHIT (fragile histidine triad diadenosine triphosphatase)
- UBAP2 (ubiquitin associated protein 2)
- PHLDB2 (pleckstrin homology like domain family B member 2)
- SQSTM1 (sequestosome 1)
- MACF1 (microtubule actin crosslinking factor 1)
- NFAT5 (nuclear factor of activated T cells 5)
- CUX1 (cut like homeobox 1)
- LRMDA (leucine rich melanocyte differentiation associated)
- HSP90B1 (heat shock protein 90 beta family member 1)
- CDK13 (cyclin dependent kinase 13)
- PDE4D (phosphodiesterase 4D)
- PA2G4 (proliferation-associated 2G4)
- CCT6A (chaperonin containing TCP1 subunit 6A)
- ROCK2 (Rho associated coiled-coil containing protein kinase 2)
- ENO1 (enolase 1)
- SENP5 (SUMO specific peptidase 5)
- DSPP (dentin sialophosphoprotein)
- CD44 (CD44 molecule (IN blood group))
- HSPA5 (heat shock protein family A (Hsp70) member 5)
- MTAP (methylthioadenosine phosphorylase)
- FNIP1 (folliculin interacting protein 1)
- RBP1 (retinol binding protein 1)
- PUM3 (pumilio RNA binding family member 3)
- SET (SET nuclear proto-oncogene)
- BZW1 (basic leucine zipper and W2 domains 1)
- UGGT2 (UDP-glucose glycoprotein glucosyltransferase 2)
- TNRC6B (trinucleotide repeat containing adaptor 6B)
- WDR43 (WD repeat domain 43)
- LRPPRC (leucine rich pentatricopeptide repeat containing)
- RABGEF1 (RAB guanine nucleotide exchange factor 1)
- LDHA (lactate dehydrogenase A)
- HNRNPR (heterogeneous nuclear ribonucleoprotein R)
- CHST11 (carbohydrate sulfotransferase 11)
- NPAS2 (neuronal PAS domain protein 2)
- OSBPL3 (oxysterol binding protein like 3)
- CLSTN2 (calsyntenin 2)
- TBC1D4 (TBC1 domain family member 4)
- ANO1 (anoctamin 1)
- MGAT5 (alpha-1,6-mannosylglycoprotein 6-beta-N-acetylglucosaminyltransferase)
- ZNF704 (zinc finger protein 704)
- SYNCRIP (synaptotagmin binding cytoplasmic RNA interacting protein)
- PDIA3 (protein disulfide isomerase family A member 3)
- ARIH1 (ariadne RBR E3 ubiquitin protein ligase 1)
- ANXA3 (annexin A3)
- FNDC3B (fibronectin type III domain containing 3B)
- ACACA (acetyl-CoA carboxylase alpha)
- AGAP1 (ArfGAP with GTPase domain, ankyrin repeat and PH domain 1)
- TCF12 (transcription factor 12)
- CTBP2 (C-terminal binding protein 2)
- MSI2 (musashi RNA binding protein 2)
- SKAP1 (src kinase associated phosphoprotein 1)
- XRCC5 (X-ray repair cross complementing 5)
- AATF (apoptosis antagonizing transcription factor)
- IGF1R (insulin like growth factor 1 receptor)
- DYRK1A (dual specificity tyrosine phosphorylation regulated kinase 1A)
- ATM (ATM serine/threonine kinase)
- TFRC (transferrin receptor)
- MYOF (myoferlin)
- PCDH9 (protocadherin 9)
- STT3B (STT3 oligosaccharyltransferase complex catalytic subunit B)
- SMYD3 (SET and MYND domain containing 3)
- GTF2IRD1 (GTF2I repeat domain containing 1)
- MED13 (mediator complex subunit 13)
- SORBS1 (sorbin and SH3 domain containing 1)
- TPT1 (tumor protein, translationally-controlled 1)
- HSP90AB1 (heat shock protein 90 alpha family class B member 1)
- SERINC5 (serine incorporator 5)

Decreased expression (100):
- GAPDH (glyceraldehyde-3-phosphate dehydrogenase)
- AKAP12 (A-kinase anchoring protein 12)
- TMSB10 (thymosin beta 10)
- RPL35A (ribosomal protein L35a)
- RPS6 (ribosomal protein S6)
- RPS19 (ribosomal protein S19)
- RPLP1 (ribosomal protein lateral stalk subunit P1)
- MT2A (metallothionein 2A)
- EEF2 (eukaryotic translation elongation factor 2)
- RPLP2 (ribosomal protein lateral stalk subunit P2)
- RPS23 (ribosomal protein S23)
- EGR1 (early growth response 1)
- RPL23 (ribosomal protein L23)
- RPL32 (ribosomal protein L32)
- PABPC1 (poly(A) binding protein cytoplasmic 1)
- RPL19 (ribosomal protein L19)
- RPS3 (ribosomal protein S3)
- EIF1 (eukaryotic translation initiation factor 1)
- RPS13 (ribosomal protein S13)
- ACTG1 (actin gamma 1)
- RPS21 (ribosomal protein S21)
- RPL5 (ribosomal protein L5)
- ITPR2 (inositol 1,4,5-trisphosphate receptor type 2)
- POLR2A (RNA polymerase II subunit A)
- SYT1 (synaptotagmin 1)
- RPL12 (ribosomal protein L12)
- RPS11 (ribosomal protein S11)
- RPL11 (ribosomal protein L11)
- VIM (vimentin)
- ITGA2 (integrin subunit alpha 2)
- RPL28 (ribosomal protein L28)
- RPL34 (ribosomal protein L34)
- RPS8 (ribosomal protein S8)
- TXNIP (thioredoxin interacting protein)
- RPS29 (ribosomal protein S29)
- RPL36 (ribosomal protein L36)
- RPS4X (ribosomal protein S4 X-linked)
- RPL26 (ribosomal protein L26)
- SLC2A3 (solute carrier family 2 member 3)
- RPS5 (ribosomal protein S5)
- RPL31 (ribosomal protein L31)
- RPL8 (ribosomal protein L8)
- GARS1 (glycyl-tRNA synthetase 1)
- RACK1 (receptor for activated C kinase 1)
- ATXN1 (ataxin 1)
- PGK1 (phosphoglycerate kinase 1)
- RPS14 (ribosomal protein S14)
- TUBB4B (tubulin beta 4B class IVb)
- TUBA1B (tubulin alpha 1b)
- PFN1 (profilin 1)
- PLEC (plectin)
- RPS25 (ribosomal protein S25)
- RPL18 (ribosomal protein L18)
- RPS16 (ribosomal protein S16)
- RPL37A (ribosomal protein L37a)
- LOC112694756 (uncharaterized LOC112694756)
- LUC7L3 (LUC7 like 3 pre-mRNA splicing factor)
- RPS15 (ribosomal protein S15)
- LMO7 (LIM domain 7)
- POTEF (POTE ankyrin domain family member F)
- ATP5F1B (ATP synthase F1 subunit beta)
- ESYT2 (extended synaptotagmin 2)
- RPL37 (ribosomal protein L37)
- RPL35 (ribosomal protein L35)
- FTL (ferritin light chain)
- RPL36A (ribosomal protein L36a)
- EIF4A1 (eukaryotic translation initiation factor 4A1)
- SOX4 (SRY-box transcription factor 4)
- RPS27 (ribosomal protein S27)
- NSMF (NMDA receptor synaptonuclear signaling and neuronal migration factor)
- LGALS1 (galectin 1)
- RPL13A (ribosomal protein L13a)
- NDRG1 (N-myc downstream regulated 1)
- EEF1G (eukaryotic translation elongation factor 1 gamma)
- PDE8A (phosphodiesterase 8A)
- SPRED2 (sprouty related EVH1 domain containing 2)
- RPLP0 (ribosomal protein lateral stalk subunit P0)
- HMGA1 (high mobility group AT-hook 1)
- RICTOR (RPTOR independent companion of MTOR complex 2)
- RPL27A (ribosomal protein L27a)
- PCBP2 (poly(rC) binding protein 2)
- SERPINE1 (serpin family E member 1)
- TGFBR2 (transforming growth factor beta receptor 2)
- ASNS (asparagine synthetase (glutamine-hydrolyzing))
- RPL7A (ribosomal protein L7a)
- MT1X (metallothionein 1X)
- WDFY2 (WD repeat and FYVE domain containing 2)
- PHLDA1 (pleckstrin homology like domain family A member 1)
- ABHD2 (abhydrolase domain containing 2, acylglycerol lipase)
- ATF4 (activating transcription factor 4)
- RPL7 (ribosomal protein L7)
- RPS12 (ribosomal protein S12)
- RPS27A (ribosomal protein S27a)
- MORF4L2 (mortality factor 4 like 2)
- S100A10 (S100 calcium binding protein A10)
- RBM39 (RNA binding motif protein 39)
- RPS24 (ribosomal protein S24)
- PCLO (piccolo presynaptic cytomatrix protein)
- ANKRD1 (ankyrin repeat domain 1)
- RPS20 (ribosomal protein S20)

Set: Vinblastine (sulfate)_SW480
Vinblastine (sulfate) perturbation in SW480 cell line (Tahoe Therapeutics)
